# Map3k7 KO mouse GSE51962 sample 2794

Organism: Mus musculus
Source: Enrichr library Gene Perturbations from GEO
Set type: genes differentially expressed after knockdown, knockout, mutation or overexpression of the named gene
Resource: http://www.ncbi.nlm.nih.gov/geo/

Up-regulated or higher (287):
Fth1, Gstm2, Nme2, Lmo4, Tubb5, Glg1, Hamp, Odc1, Rpl5, Eif4a1, Eif6, Ndufs6, Csrp2, Mfge8, Dynll1, Cyp2d9, Septin2, Atp1b3, Mmp12, Akr1b1, Uqcc2, Prc1, Rpl41, Amn, Eif3i,
Eeig1, H2ac7, Rbp1, Akr1c19, Spon2, Tpm1, Mif, Tubb4b, Alad, Cox5a, Crip2, Rpl38, Mrpl52, Fndc10, Rps7, Emp1, Mgp, Rps8, H2ac10, Dnttip1, Rps26, Ptma, Vsig4, Eif4h, Serpina1b,
Psap, Ifi27l2b, Aldh1b1, Lsm4, Wbp2, Atox1, Hmgcs1, Dcn, Col3a1, Eif3f, Lgals1, Rps21, Grn, Tgfbi, Cd63, Rpn2, Tpi1, Sec13, Zfand3, Pfn1, Tm4sf4, Hmgn2, Pdgfa, Fbxo6, Rps12,
Rpl37a, Cyp2c55, Phf5a, Rangap1, Ly6e, Atp6v1e1, HIST1H2AP, Ccnd1, Rap1b, Gja1, Fam25a, Rps9, Rps14, Cdh1, Prelid3b, Ssr3, Spink1, Nudt18, Ubb-ps, Rpl12, C3, Rps27, S100a10, Ppif, H2ac12,
Trf, Cd9, Ckb, Tmbim6, Rps20, Gsta1, Cst3, Lgmn, Hpx, Sem1, Rps10, Vcam1, Psma3, Rpl39, Sec11a, S100a11, Serpina1d, Lrg1, Atp5f1b, Col4a1, Uqcr10, Cyp3a11, Gstm1, Rab2a, Apoc4,
Igfbp7, Ets2, Tgm2, Apoa1, Mrpl20, Ccn2, Prdx1, Laptm5, Psmc4, Aqp1, Rnpepl1, Ywhaz, Angptl8, Rnaset2b, Abcb4, Slpi, Klhdc2, H2-Aa, Cxadr, Rps24, Jpt1, Syvn1, Slc35b1, Slc40a1, Grina,
Cox4i1, Atp5if1, Anxa2, Arl8a, Tbca, Rdh9, Psmd8, Ppp2ca, Zyx, Dbi, Gapdh, Lcn2, Rpl9, Tnfaip1, Myl6, Hnrnpab, Litaf, Stt3b, Atp1a1, Erp29, Rpl28, Slc25a5, Rps2, Ctsb, Hspa8,
Rpl36a, Erh, Rpl23, Axl, Pgp, Itih2, Selenop, Anxa5, Rpl27, Cdk2ap1, Ly6d, Lyz2, Morf4l2, Lgals3, Krtcap2, H19, Rps19, Tmsb4x, Cstb, Psmb4, Aplp2, Ambp, Degs1, Mlf2, Apof,
Atp6ap1, Lyz1, Gsta2, Mmp14, Actb, Psmc2, Psmd4, Hmgn1, Ttr, Rplp1, Rps27l, Alas1, Arf1, Ppa1, H2ac20, Ndufa13, Rpl37, Lum, Got2, Rps17, Cyp7a1, H2ac15, Actn1, Eef1g, Maged1,
Serpina10, Tubb6, Pdlim1, Ednrb, Sgk1, Gstm3, Krt8, Krt18, F2r, Rtraf, Nme1, Apoa2, Arl6ip1, Clu, Calm3, Aprt, Elob, Tmem147, Lasp1, Cenpa, Gars1, Htatip2, Idh2, Myh9, Tuba1b,
Atp5mc3, Dcakd, P4hb, Vcp, Uap1l1, Ephx1, Zfpm1, Lpl, Tmem176b, Plk3, Ahsg, Atp5mf, Rpl3, Cd164, Gdf10, Foxa3, Surf4, Gspt1, Tmed9, Prelp, Rpl31, Selenoh, H3f3b, Rpl35, Cdhr5,
Atp5mj, Eif3d, Reln, Bgn, Spp1, H2ac22, Igf2, Ssr4, Ldha, Cd81, Coro1c, Gstp1

Down-regulated or lower (313):
Acaa1a Apoe Tmem59 Cyb5a Fetub Uox B2m Upp2 Scp2 Agxt Ak3 N4bp2l1 Ndufa6 Mup1 Ces1f Ndfip1 Ces1e Crp Ttpa Sord Serpina1a Selenbp1 Zfp36 Fga Slc46a3
Cyp27a1 Klkb1 Pgm2 Maob Rcl1 Slc38a2 Acaa2 Cat Cdo1 Vkorc1 Col18a1 Slc38a4 Ca3 Spp2 Adk Orm2 Abcd3 Aldh6a1 Serpina6 Fgl1 Mt1 Serpind1 Kynu Thrsp Lgals9
Hsd17b10 Mup20 Slc19a2 Mup6 Uqcr11 Nat8f1 Abat Ugt2b36 Pigr Cyp2c67 Orm1 Ppm1k Acsl1 Hgfac Pbld2 Hibadh Ccs Gadd45g Upb1 Ebpl Ubc Bbox1 Retsat Ugt2b1 Rnf103
Vtn Tmem205 Sirt3 Adh1 Hpd Acadsb Mup5 Akr1c14 Tecr Dgat2 Coxfa4 Fah Apoc3 Lcat G6pc1 Ass1 Ndufa9 Urah Cyp8b1 Grb7 Mgst1 Itih1 Apon Gstk1 C8b
Mlxipl Aldh1a1 Cyp1a2 Hpgd Serpina1e Rdh7 Fmo3 Serpina3m Bhmt Herpud1 Fmc1 Itih4 Ghr Acss2 Ces1d Pank1 Hal Gls2 Cyp2a5 Scd1 Dpyd Adh4 Slco2b1 Amy1 Lonp2
Mug2 Azgp1 Pecr Slc27a2 Elovl5 Serpinf1 Pck1 C4b C2 Hamp2 Aox3 St6gal1 Rgs16 Hint2 Plg Eci1 Nrn1 Slc47a1 Mat1a Qdpr Gpt Ang Clec2d Serping1 Baat
Aldh3a2 F9 Pah Abcg5 Abhd14b H2bc7 Ptprd Dio1 Dmgdh Hsd11b1 S100a1 Cyp2b23 Ndufaf1 Cyp4v3 Uroc1 Hmgcs2 Cyp2a12 Mbl2 Msrb1 Mcee Cyp2d10 Slc25a47 Apoc1 F10 Igfals
Ugt3a1 Cd59a Cyb5b Sdhb Cth Cyp2f2 Nr1h4 Glyat Slc27a5 Gldc Slc22a1 F13b Atosa Hba-a1 Fdps Mocs2 Mug1 Cyp2b13 Pgrmc1 Nat8f2 Ttc36 Rgn Slc6a12 Ebp Gm6548
Pemt Serpina1c Ndufb9 Hyi Cyp2e1 Cmbl Gstz1 Pxmp2 Hsd3b7 Ces1c Khk Bhmt2 Gnmt Apoh Dusp1 Serpinf2 Pon1 Adipor2 Msmo1 Asgr1 Gsto1 Ndrg2 Hao2 Cyp3a25 Slco1b2
Aldh1l1 Hebp1 Ces1b Haao Cyp2d22 Klf9 Sephs2 Fermt2 Slc17a2 Cisd1 Idh1 Retreg1 Hsd17b2 Aldob Rida Ech1 Hsd17b8 Ephx2 Fmo1 Ces3b Gsta3 Ddrgk1 Inmt Tsc22d3 C8g
Abcg8 Wfdc21 Eif4a2 Pygl Acaa1b Igf1 Ugt1a10 Mup2 Depp1 Cpb2 Tmem256 Aadac Kyat1 Cd1d1 Oaz1 Aldh2 Nipsnap1 Gcdh Cyp4f14 Cyp2c50 Inhca Tdo2 Arg1 Tapt1 Errfi1
Sdc2 Oat Cyp2c37 Igfbp1 Cyp2d26 Ndufa1 Agt Cyp2d40 Glo1 Ugt3a2 Mmd Nit2 Rarres2 Prodh2 Ivd Sod1 Mmd2 Slc38a3 Cyp2c29 Cyp4a14 Abcb11 Sds Proc Rbp4 Cyp2b9
Saa4 Mbl1 Gabarapl1 Sult2a8 Hp Keg1 Amfr Aqp9 Fbp1 Rnase4 Cyp2c70 Itih3 Nudt7

Study: GSE51962
